Organism: Homo sapiens
Source: Enrichr library LINCS L1000 Chem Pert
Set type: genes differentially expressed after treatment with a drug or compound
Resource: https://clue.io/

Up-regulated or higher (46):
- AKIRIN2-AS1
- AKR1A1 (aldo-keto reductase family 1 member A1)
- AMZ2 (archaelysin family metallopeptidase 2)
- AQP8 (aquaporin 8)
- ATN1 (atrophin 1)
- ATP2A3 (ATPase sarcoplasmic/endoplasmic reticulum Ca2+ transporting 3)
- BAZ1B (bromodomain adjacent to zinc finger domain 1B)
- CAPRIN1 (cell cycle associated protein 1)
- CCDC144A (coiled-coil domain containing 144A)
- CD68 (CD68 molecule)
- CDHR1 (cadherin related family member 1)
- CELF2 (CUGBP Elav-like family member 2)
- CFH (complement factor H)
- CLCNKB (chloride voltage-gated channel Kb)
- CRBN (cereblon)
- CREB1 (cAMP responsive element binding protein 1)
- CRY2 (cryptochrome circadian regulator 2)
- DCUN1D4 (defective in cullin neddylation 1 domain containing 4)
- DRAM1 (DNA damage regulated autophagy modulator 1)
- DTL (denticleless E3 ubiquitin protein ligase adapter)
- ERLIN1 (ER lipid raft associated 1)
- ESR1 (estrogen receptor 1)
- FGA (fibrinogen alpha chain)
- FOXC2 (forkhead box C2)
- GAPDH (glyceraldehyde-3-phosphate dehydrogenase)
- GRB7 (growth factor receptor bound protein 7)
- GRN (granulin precursor)
- HADHA (hydroxyacyl-CoA dehydrogenase trifunctional multienzyme complex subunit alpha)
- ITGB3 (integrin subunit beta 3)
- KHDRBS3 (KH RNA binding domain containing, signal transduction associated 3)
- KRT31 (keratin 31)
- MISP (mitotic spindle positioning)
- NPM1 (nucleophosmin 1)
- NR2F6 (nuclear receptor subfamily 2 group F member 6)
- NR3C1 (nuclear receptor subfamily 3 group C member 1)
- NRG1 (neuregulin 1)
- PAIP1 (poly(A) binding protein interacting protein 1)
- PLS1 (plastin 1)
- PPIG (peptidylprolyl isomerase G)
- PRY (PTPN13 like Y-linked)
- PTK2B (protein tyrosine kinase 2 beta)
- ST6GAL1 (ST6 beta-galactoside alpha-2,6-sialyltransferase 1)
- SYNGR3 (synaptogyrin 3)
- TAFAZZIN (tafazzin, phospholipid-lysophospholipid transacylase)
- TDRD3 (tudor domain containing 3)
- TSR3 (TSR3 ribosome maturation factor)

Down-regulated or lower (13):
BAD PDGFA ECEL1 KNOP1 CCDC40 BEX4 CDK10 TMEM97 ICOS GABBR2 FZD1 CLINT1 ASS1

Set: CPC012 MCF7 6H-BRD-K05562558-10.0
